Organism: Homo sapiens
Source: Harmonizome dataset CMAP Signatures of Differentially Expressed Genes for Small Molecules
Set type: small molecule perturbation
Association: gene-small molecule associations by differential expression of gene following small molecule perturbation
Measurement: gene expression by microarray

Increased expression (99):
ADAMTS5, AREG, ARHGEF3, ARID5B, ARK2N, ATF7IP, BCL3, BDNF, BIRC3, CCR1, CDK12, CREM, DNAH17, DUSP4, EGR2, ERG28, FCAR, FGFR2, FILIP1L, GABARAPL1, GADD45B, GBP2, H1-2, H1-3, H2AC11,
H2AC14, H2AC6, H2BC10, H2BC11, H2BC12, H2BC12L, H2BC21, H2BC4, H2BC5, H2BC8, H2BC9, H4C3, HRH1, HUS1, ID3, IFT22, IL1B, IL1RAPL2, IL1RN, IL24, ISG20, KCNE2, KLF10, KLF12, KMO,
KYNU, LAX1, LILRP2, LMF1, MAP7, MR1, MTARC1, MYO5C, N4BP2L2, NFKB2, NFKBIE, NLRP1, NR4A2, NR4A3, OAS1, PCLO, PDE4B, PHLDA1, PICALM, PLSCR1, PTGER3, PTX3, RASSF1, RBP4, RBPMS,
RGS2, SAMSN1, SGCD, SIPA1L1, SIRPB1, SIX3, SLC7A8, SPRY4, SPTBN5, ST7L, STAP1, SYNJ1, THBS1, THPO, TIPARP, TNFAIP6, TNFRSF11B, TNFSF10, TRAF3IP2, TRAF3IP3, TRMT1L, TXNIP, UBE2H, ZNF44

Decreased expression (97):
ACVR2B, ADAM23, ADAMTS1, ADGRA3, ADM, AGPAT5, AMT, AP2M1, B4GALT2, BTBD18, C8orf44, CAMKMT, CCNI, CD9, CDT1, CHAC1, CHST12, CSK, DDIT3, DDIT4, DDN, DEAF1, DPY19L2P2, DUSP2, FAM114A1,
FBXW7, FJX1, FOXD1, GPR22, GRB10, HIRA, HMGA2, HSPA8, INHBE, INSIG1, JADE3, KBTBD11, KLF11, LGR4, LOC202181, LRP3, LRP8, MACIR, MAN1C1, MAT2A, MCM3AP-AS1, MCRS1, METTL1, MSMO1, MYC,
NCS1, NETO2, NFE2L3, NFKBIL1, NLK, NPIPB3, NR1H2, NTSR1, PABPC4, PDIA5, PGP, PLEKHF1, PPAN, PRDM13, PRKX, RAD54L, RFTN1, RGS16, RHBDF2, RNF44, SCML1, SEMA4D, SERINC5, SETD1A, SLC16A1,
SLC1A5, SLC25A6, SLC29A2, SLC7A5, SQLE, STAG3L4, STC2, TAF4B, TEC, TERT, TLCD3A, TMEM120B, TRIB3, TWNK, TXLNG, UAP1, UNC13B, WT1-AS, XBP1, YY2, ZMAT3, ZNF667

Gene set: cicloheximide-2723
